# JAS07-001

Organism: Homo sapiens
Source: Enrichr library LINCS L1000 Chem Pert Consensus Sigs
Set type: genes differentially expressed after treatment with a drug or compound
Resource: https://maayanlab.cloud/sigcom-lincs/#/Download

Up-regulated or higher (245):
A2M, ACSL1, ACTG2, ACTN1, ADGRG2, ADH1B, ADIPOQ, AKR1B10, AKR1C3, ALB, ALDH1A1, ALDH1A3, ALDH3A1, ALDH3A2, ANPEP, AOC3, APOD, APOLD1, ARG1, ARPP19, ASAP2, ATP5F1E, ATP6V0E2, BASP1, BAZ1A,
BCR, BEX3, BLVRA, C1RL, C5AR1, CA12, CALD1, CASP7, CAV1, CAVIN2, CDA, CDK2AP1, CDKN2C, CEACAM1, CEP68, CETN2, CHMP3, CHRDL1, CNIH1, CNN1, CNN3, COCH, COL4A2, CRNN, CRYBG1,
CRYL1, CST3, CSTA, CXCL12, CYP1A1, DCK, DEFA6, DKK1, DNAJA3, DNAJC9, EFCAB11, EFEMP1, EHBP1, EIF1AY, ELK3, ELOVL2, ELOVL5, ELP1, EMP1, EMP2, ENO2, ENOPH1, EPHB2, EPS8, ERGIC2,
EXOSC4, F12, F2R, FABP4, FAM162A, FBL, FGF13, FHL1, FN1, FUCA1, FXYD3, G3BP2, G6PD, GABRP, GALNT11, GDF15, GEM, GLTP, GLYR1, GNAS, GPC3, GPX3, GSN, GSPT1, HIGD2A,
HMG20B, HSD11B2, HSPB8, IFI44L, IGFBP2, IGFBP5, IL6ST, ITGA6, ITGB1BP1, IVNS1ABP, KANK1, KCNMB1, KDM5D, KIF20A, KIF5B, KRT10, KRT14, KRT15, KRT5, L1CAM, LCN2, LEF1, LMO3, LPL, LPP,
LRBA, LYVE1, MAB21L2, MALL, MANSC1, MAP4K4, MATN2, MBD2, MCOLN1, MEIS1, MEIS2, MGLL, MIA, MMP7, MS4A4A, MSMO1, MSX1, MT2A, MTMR1, MTUS1, MYH11, NAP1L1, NAV2, NDRG2, NETO2,
NHP2, NID1, NPC2, NR2F2, NRN1, NT5E, NUPR1, OAS3, ODAM, PALMD, PCP4, PDE2A, PDK4, PEG10, PENK, PERP, PLA2G2A, PLBD1, PLCB1, PLSCR3, POLR2I, PPP1R1A, PPT1, PRAME, PRPF4,
PTCH1, PTDSS1, RAB4A, RAD23B, RAF1, RARRES1, RDH11, REEP1, RELN, RNF167, RPL10, RPL36AL, RPS4Y1, RPS6KA3, RPS6KA5, RRAGD, RTN1, S100A2, S100P, SCARB2, SCD, SCML1, SCNN1A, SERP1, SERPINA3,
SERPINA5, SERPINB5, SERPINE2, SETBP1, SFRP1, SH3BGRL, SLC26A2, SLC27A2, SLURP1, SMAGP, SMTN, SORBS1, SORBS2, SORD, SPTSSA, SRPX, STEAP1, STK39, STOM, SUV39H1, SVIL, SYBU, SYNM, TAC1, TARBP1,
TBC1D8, TGFA, TGFBI, TGFBR2, TIMP3, TLE2, TNC, TPPP3, TRIM16, TTR, TUBB2B, TXN, TXNL4A, UBE2S, WDR7, WFDC2, WLS, YBX1, ZFP36L1, ZNF185

Down-regulated or lower (242):
RSF1, WNT5A, EGLN3, PLAU, HSPA9, PLAUR, THY1, SYNDIG1, CA2, BSG, HLA-DQA1, ZNF264, MAN1C1, THEMIS2, INSR, STIP1, CKM, FADD, CHEK1, PEG3, ZNF586, CLDN10, NTS, IL32, STUB1,
VCAM1, PCSK5, MRPL48, CEMIP, ADA2, JPT1, FOXO1, COL16A1, BHLHE41, CXCL5, SFRP4, UPP1, IRF7, NOTCH3, DFFA, SULF1, STAR, SRSF6, ECM2, SHB, CREB3L1, LRRN3, ESR1, HEPH, CTNND1,
EFHD1, MYBPC2, SLC2A5, TCTA, HSPA6, PLEKHM1, GNA15, APBB2, MMP13, KCNK12, RELB, SELENBP1, TCF21, ST6GALNAC5, PWWP3A, PUF60, NDNF, SLC38A2, COLEC11, ARL14, CD86, MYL2, KRT7, ZNF423, ALOX5AP,
INHBA, HBS1L, AMMECR1, STX1A, SEMA6A, ADGRL2, OLR1, TESK1, FOXL2, LPAR6, SPON1, HOMER3, NUP85, CD40, FBXO11, THBS1, LRRC15, VPS72, EVI2A, PIM2, ZNF331, ARNT2, RND3, DSE, RFTN1,
KRT19, VEGFA, TXNDC9, CA3, PPFIBP2, LCP1, ACTA1, CCL4, DEPTOR, IL7R, CLIC5, FCN3, GAB2, ENC1, CLEC2B, RTN2, CCN4, MMP10, BGN, DUSP11, CLNS1A, LAMP5, LANCL2, SRPX2, COL11A1,
ZC2HC1A, RCBTB2, SYN1, EIF5A, NNMT, NVL, MZB1, PAFAH1B1, TUFT1, PSPH, IRX5, JAG1, CADM1, RBM34, AIM2, CDH11, CTSZ, DACT1, TRIM36, CHGB, GAS6, CCN2, GOLGA8H, PXDN, LXN,
NREP, ARMCX2, CHI3L2, DOK5, SCGB1D2, RGS4, ZNF117, RASL11B, LAT2, TPH1, GADD45B, EPS8L2, IKZF1, KLF6, FLRT3, CNOT4, GATA6, PYCARD, THBS2, FDXR, LRP12, SLC30A1, GALC, COL10A1, DENND1B,
DEPP1, CGA, PIM1, GAP43, WT1, COL5A2, CCL20, AAMDC, P3H2, PAK1, RBM39, TAGLN, EREG, LY96, ID4, TTN, AKR7A3, MAGEA3, NAP1L3, MAGI2, DUSP6, SLC17A7, ZNF544, DNTT, TNFAIP6,
ZFPM2, ZFP36L2, HK1, CHAC1, RAB11FIP1, BNC2, NID2, CISH, BMP2, MICAL2, MYRF, RIMBP2, NELL2, TMEM70, SST, ANOS1, FBP1, AEBP1, SAMSN1, MEST, RARRES2, PID1, NOX4, NLRP2, NEFH,
TCF4, LMCD1, CCDC68, NFATC3, COMP, ASS1, HS3ST1, CYTIP, PDE4A, CCK, OBSL1, TXNIP, PTPRD, MFAP2, NADSYN1, PAPSS2, NXF3
